GSE198982,GSE198986 1 V 2 DAUNORUBICIN HUMAN
Homo sapiens, Enrichr library RummaGEO DrugPerturbations 2025

Study: GSE198982, GSE198986
Set type: genes differentially expressed after treatment with a drug or compound
Resource: https://rummageo.com/

Up-regulated or higher (961):
ABCC5, ABCD4, ABHD11, ABHD3, ABHD5, ACAD8, ACER2, ACP4, ACVR2A, ADAMTS12, ADM, ADPRS, ADRA2B, ADRB2, AHCYL1, AKAP8L, AKR1A1, AKR1B15, ALG2, ALKBH1, ANGEL2, ANGPTL4, ANKRA2, ANKRD12, ANKRD33B,
ANKRD42, AOC3, AP1AR, AP4M1, APBA3, ARF3, ARG2, ARHGAP5, ARID5A, ARL4D, ARL5B, ARL6IP6, ARL9, ARPC3, ARRDC3, ASB16, ASF1A, ASIC3, ASL, ASTL, ATAT1, ATF3, ATF5, ATG12, ATG2A,
ATG4D, ATP10D, ATP1B1, ATP5PD, ATP6V1D, ATP6V1E1, ATXN1L, AZIN2, B2M, B9D2, BAG3, BAG5, BAMBI, BBS7, BCAS2, BCL3, BECN1, BEX2, BIRC3, BLCAP, BLOC1S2, BLTP3B, BLZF1, BMP8A, BORCS7,
BRIP1, BRPF3, BSDC1, BTBD10, BTG1, BTG2, BUD31, C10orf88, C11orf24, C14orf119, C19orf25, C1orf122, C1orf50, C20orf204, C21orf91, C2CD2L, C2orf42, C5orf15, C6orf89, C8G, CA2, CALM1, CAPN5, CASD1, CASP3,
CASP9, CBX7, CCDC117, CCDC126, CCDC134, CCDC157, CCDC174, CCDC194, CCDC32, CCDC82, CCDC85C, CCDC90B, CCHCR1, CCL4, CCL4L2, CCL5, CCNE1, CCNJ, CCNL1, CCNL2, CCNT1, CCNYL1, CCP110, CD164, CD274,
CD46, CD55, CD59, CD69, CD83, CDC25A, CDC37L1, CDC42EP3, CDC6, CDCA5, CDK2, CDK7, CDKN1B, CDKN2B, CDPF1, CEMIP2, CEND1, CENPO, CENPQ, CEP295NL, CFAP184, CFAP418, CGAS, CGRRF1, CHCHD7,
CHEK2, CHMP2B, CHMP5, CHTF8, CIRBP, CITED1, CKS1B, CLCNKB, CLDND1, CLK3, CLK4, CLVS1, CMAS, CNNM3, CNNM4, CNOT9, CNTNAP1, COL18A1, COL6A6, COLEC11, COQ10A, COQ10B, COQ7, COX7B, CPEB2,
CRIP2, CRK, CRLF1, CRTAC1, CRY2, CSRNP2, CTSC, CTSK, CXCL10, CXCL2, CXCL3, CXCL8, CXCR4, CYLD, DAAM2, DBF4B, DBI, DBR1, DCP1A, DCTN2, DCUN1D3, DDIAS, DDIT3, DDOST, DDTL,
DENND2D, DERL2, DESI2, DGKE, DHRS11, DIPK1B, DIPK2A, DLX2, DMPK, DNAJB4, DNAJB9, DNAJC27, DNAJC4, DPM1, DTL, DUSP10, DUSP12, DUSP16, DUSP5, DYNLT4, E2F1, E2F2, E2F3, E2F7, EAF1,
EDRF1, EED, EEF1AKMT3, EFCAB12, EFNB2, EGFL7, EGR1, EGR2, EGR3, EHD1, EIF1, EIF1B, EIF2B2, EIF4A3, EIF6, ELL2, EMC3, EMC7, ENO3, ENTPD4, ENY2, EOLA1, EOLA2, EOMES, EPAS1,
EPB41L4B, EPX, ERCC4, ERCC6, ERO1B, ESCO2, ETF1, ETFA, F3, FAHD2A, FAM110A, FAM117A, FAM124A, FAM161B, FAM177A1, FAM216B, FAM222A, FAM43A, FAM53C, FAM76A, FAM76B, FAM89A, FAM89B, FANCM, FASN,
FASTKD5, FBRS, FBXL12, FBXO21, FBXO28, FBXO30, FBXO44, FBXO46, FCHO2, FEN1, FGFR1OP2, FILIP1L, FKBP11, FKBPL, FKRP, FLCN, FLNA, FLRT1, FOS, FOSB, FOXD2, FOXP3, FREY1, FRG1, FRMD6,
FRRS1L, FRS2, FTH1, FUCA1, FXR2, FZD1, FZD5, FZD7, FZD9, GABARAPL2, GADD45B, GALE, GALNT9, GALR2, GAREM1, GCA, GCH1, GCNT4, GFM2, GINS2, GINS3, GNPTG, GOLT1B, GPATCH2L, GPATCH3,
GPR137, GPR155, GPS2, GRPEL1, GSKIP, GSTM2, GTF2B, GTF2F1, GUCD1, GUSB, GZF1, H3-3B, HABP4, HAPSTR1, HAS3, HBEGF, HCFC2, HCN3, HDIP1, HERC6, HEXA, HEXIM1, HHIPL1, HIPK3, HIVEP1,
HLA-E, HPS5, HROB, HSBP1, HSD17B8, HSPA1B, HYI, ICAM1, IDH3B, IER3, IER5, IFI27L1, IFI6, IFIH1, IFRD1, IFT20, IFT25, IGHMBP2, IKBKG, IL18BP, IL6ST, IL9R, ING1, ING3, INO80E,
INTS6L, IP6K2, IRF1, IRF3, IRF7, IRGQ, IRX5, ISCU, ISY1-RAB43, ITGA1, ITPA, ITPKC, JAM2, JPT1, JUN, KBTBD4, KBTBD8, KCNJ14, KCNS1, KCTD13, KDM3A, KDSR, KGD4, KHDC1, KHDC4,
KHNYN, KIAA1191, KIF6, KLF10, KLF5, KLHDC3, KLHL15, KLHL28, KRABD5, KRT10, KTI12, L3MBTL3, LACC1, LACTB, LAMTOR3, LBHD1, LCN10, LCTL, LEPROT, LFNG, LHB, LIN7C, LMTK2, LNX2, LONRF1,
LRCH3, LRIF1, LRIG1, LRRC47, LRRC57, LRRC8A, LSM1, LSM3, LSR, LY6G6C, LYPLA2, MAD2L1BP, MAFF, MAGEB3, MAML1, MAP2K3, MAP7D3, MAPK7, MASTL, MB21D2, MBD1, MBLAC1, MBLAC2, MCL1, MCM5,
MEA1, MED13, MED29, MED6, MEGF9, MEIG1, MELTF, MEPCE, MESD, METAP1, METTL21A, METTL25B, METTL4, MEX3C, MFAP3, MFNG, MFSD2A, MIB1, MICB, MIS12, MITD1, MMD, MMGT1, MMP14, MORC3,
MORN2, MOSMO, MRAP2, MRM1, MRPL18, MRPL32, MRPL33, MRPS11, MRPS22, MRPS25, MRPS6, MRS2, MTMR7, MTMR9, MTRF1, MTRF1L, MUL1, MXD1, MXRA8, MYBL1, MYCL, MYL6, MYORG, MYOZ3, MYT1,
NAALAD2, NAB1, NABP1, NACC2, NADK2, NAMPT, NANOS1, NAP1L1, NAPSA, NAT8, NBPF12, NCKAP5L, NDUFA10, NDUFA2, NDUFA6, NDUFB9, NEDD1, NEDD8, NFE2L1, NFE2L2, NFKB2, NFKBIA, NFKBIB, NFKBID, NFKBIE,
NFKBIZ, NFYB, NGFR, NHEJ1, NHLRC2, NINJ1, NIPAL1, NIPSNAP3A, NKIRAS1, NPC2, NPHP3, NPIPB15, NQO1, NR1D2, NRBF2, NRIP3, NUFIP2, NUTM2D, NUTM2G, NXF1, OAS3, OAZ3, ODR4, OGFOD1, OGFRL1,
OR4F15, ORC6, OSGIN2, OTUD3, P2RY13, P3H1, P4HA1, PAIP2, PANK2, PAPOLG, PCDH9, PCNA, PCSK7, PDCL, PDE4DIP, PDE5A, PELI1, PELI3, PEX6, PFDN6, PGBD2, PGM5, PHETA1, PHF5A, PHKG2,
PIGG, PIGV, PIGW, PIK3IP1, PIK3R3, PIK3R4, PIM2, PIM3, PINLYP, PIP4K2C, PLEKHA1, PLK2, PLN, PMAIP1, PNPLA2, PNRC1, POLGARF, POLR1H, POLR2A, POLR2K, PPIA, PPIE, PPP1R15A, PPP1R2, PPP1R8,
PPP2R3C, PPP3CA, PPTC7, PRADC1, PRAP1, PRDM2, PRDX1, PRKAB2, PRKCG, PROCA1, PRR14, PRR35, PSEN1, PSMC3IP, PSME3IP1, PTCH2, PTGER4, PTPDC1, PTX3, PWWP2A, QPCT, RAB21, RAB22A, RAB23, RAB2B,
RAB30, RAB40AL, RABEP2, RAD51AP1, RAMAC, RAPSN, RASL10A, RASL11A, RBBP6, RBBP7, RBM11, RBM15, RBM4, RBM48, RBMXL1, RC3H2, RCAN3, RCBTB2, RCC1L, RDH10, REL, RELB, REST, RFC2, RFC5,
RFTN2, RGS2, RHBDD2, RHBDD3, RIC8B, RNASEH2A, RNASEH2C, RNASEK, RND1, RNF103, RNF141, RNF146, RNF19B, RNF5, RPL14, RPL15, RPL23A, RPL7A, RPS12, RPS13, RPS20, RPS26, RPS6KL1, RRP8, RSL24D1,
RSPRY1, RSRP1, RTL5, RUSC1, RYBP, S100A1, S100A13, S100PBP, SACK1C, SAMD8, SBDS, SCAF1, SCOC, SDC4, SDCBP, SDE2, SDF2, SEC14L2, SEC23B, SELENOK, SELENOS, SELENOW, SEMA3G, SEPSECS, SERINC1,
SERINC5, SERPINB8, SERTAD1, SESN1, SESN3, SFTPA2, SGK1, SH2B3, SHF, SHISA2, SHLD3, SHOX2, SIRT1, SIX4, SIX5, SKP1, SLC10A3, SLC10A4, SLC16A6, SLC16A8, SLC16A9, SLC1A3, SLC25A15, SLC25A18, SLC25A4,
SLC25A44, SLC35D4, SLC35G1, SLC36A1, SLC37A1, SLC38A1, SLC39A1, SLC5A3, SLC6A11, SLC6A19, SLC6A8, SLC7A13, SLC9A1, SLFNL1, SLU7, SMAP2, SMG8, SMOX, SMPD1, SMPD2, SNAI1, SNIP1, SNORC, SNRPA1, SNRPB2,
SNX16, SNX32, SOAT1, SOCS1, SOCS6, SOD1, SOD2, SP4, SPATA2, SPDYA, SPINDOC, SPPL2A, SPRTN, SPSB1, SQSTM1, SRD5A1, SREK1IP1, SRPK3, STAT1, STK38, STMN1, STOM, STX11, STX16, SUB1,
SUCLG1, SULT1A3, SUPT4H1, SUPT7L, SUSD2, SVIP, SYAP1, SYNJ1, SYVN1, TAF11, TAF13, TAF5, TAGLN, TANK, TAPBP, TAPT1, TAS1R1, TASL, TAX1BP3, TBC1D10A, TBC1D3L, TBCC, TBPL1, TBX2, TDG,
TEX30, TFAM, TFAP2A, TFCP2L1, THOC7, TIAM2, TIFA, TIPARP, TM7SF2, TMCO1, TMED4, TMEM14B, TMEM167A, TMEM245, TMEM52, TMEM59, TMEM63B, TMEM81, TMEM86B, TMUB2, TMX4, TNFAIP1, TNFAIP2, TNFAIP3, TNFAIP6,
TNFRSF10B, TNFSF9, TNIP1, TOB2, TOP3A, TOPORS, TOR1B, TOR2A, TPD52L1, TPRA1, TRAF6, TRAM2, TRAPPC6B, TRIM17, TRIM36, TRIOBP, TRMT44, TRUB1, TSC22D2, TSG101, TSLIG2, TSPAN3, TSPYL2, TSR2, TSSK3,
TSTD2, TTF2, TTLL7, TTPAL, TUBB2A, TUBB3, TUBB4B, TUFT1, TVP23C-CDRT4, TXNDC16, UBAP1L, UBC, UBE2A, UBE2D1, UBE2F, UBN2, UBR7, UBXN6, UEVLD, UHMK1, ULK1, UMPS, UNKL, UROD, USP11,
USP37, USP38, USP53, VAMP1, VCAM1, VDAC2, VMA12, VMA22, VPS72, WBP4, WDR20, WDR26, WDR27, WDR47, WDR48, WNT10A, WNT9A, WSB1, WTAP, XKR7, YIPF1, YIPF5, YIPF6, YJEFN3, YME1L1,
YOD1, YRDC, ZBTB10, ZBTB11, ZBTB34, ZBTB37, ZBTB41, ZBTB43, ZBTB6, ZBTB8A, ZC3H12A, ZCCHC10, ZCCHC12, ZDHHC8, ZFP36, ZFP36L1, ZFPL1, ZFPM1, ZFYVE19, ZFYVE21, ZFYVE27, ZKSCAN1, ZKSCAN8, ZMAT2, ZMYM5,
ZNF124, ZNF175, ZNF189, ZNF217, ZNF225, ZNF24, ZNF281, ZNF324, ZNF335, ZNF367, ZNF394, ZNF404, ZNF419, ZNF436, ZNF488, ZNF547, ZNF564, ZNF566, ZNF580, ZNF597, ZNF599, ZNF619, ZNF646, ZNF654, ZNF670,
ZNF672, ZNF707, ZNF774, ZNF775, ZNF81, ZSCAN25, ZSCAN26, ZSWIM3, ZSWIM4, ZSWIM6, ZUP1

Down-regulated or lower (1171):
AAK1, AARS2, ABCC1, ABCF3, ABHD13, ABI2, ABR, ACAD9, ACIN1, ACOX3, ACSF3, ADAMTS6, ADARB1, ADGRG5, ADGRL3, ADNP, AEBP2, AFF1, AFG1L, AFG2A, AGAP2, AGGF1, AIRIM, AKAP13, AKNA,
ALKBH2, AMBRA1, AMPD3, ANK2, ANKRD11, ANKRD18A, ANKRD22, ANKRD36, ANKRD36B, ANKRD36C, ANKRD44, ANKRD55, ANKRD63, ANKS1A, ANKZF1, ANLN, AP3S2, AP4B1, AP5B1, AP5S1, APBB3, APOL2, ARF6, ARFIP1, ARHGAP10,
ARHGAP11A, ARHGAP35, ARHGEF18, ARID1B, ARID2, ARID3A, ARK2C, ARL15, ARMC7, ARMC8, ARMH3, ARTN, ASAP1, ASB1, ASB13, ASH1L, ASPM, ASXL1, ASXL2, ATG16L1, ATG7, ATP11A, ATP2B4, ATP5MF-PTCD1, ATXN2,
ATXN2L, ATXN7L1, ATXN7L3, ATXN7L3B, AVL9, AXIN1, B3GALT6, B3GALT9, B4GALT2, BACE1, BAHCC1, BANP, BBS5, BCL11A, BCL2, BCL2L1, BCL2L2, BCL7B, BCOR, BCR, BCS1L, BDH1, BFAR, BHLHE40, BHLHE41,
BICD1, BICRAL, BIRC6, BLTP1, BMPR1A, BMPR1B, BNIP1, BOD1, BORA, BPGM, BPTF, BRD3OS, BRD9, BTBD6, BTN3A1, BTN3A2, BTN3A3, BTRC, BUB1, BUB1B, C11orf21, C16orf54, C17orf113, C17orf75, C1orf141,
C1QTNF3, C2orf69, C5orf22, C6orf136, CA1, CA5B, CABIN1, CAMSAP2, CAPRIN1, CARD16, CASK, CASP2, CASP8, CBFA2T3, CBX8, CCDC125, CCDC127, CCDC51, CCDC6, CCDC71, CCDC81, CCDC88A, CCDC88C, CCNA2, CCNB1,
CCNF, CCR1, CCR2, CCR5, CCR7, CCRL2, CD33, CD84, CDC16, CDC20, CDC27, CDCA2, CDK14, CDK5RAP2, CDK6, CDKAL1, CDKL1, CDPF1, CDR2, CDX2, CEBPA, CENPA, CENPE, CENPF, CENPI,
CEP15, CEP170, CEP192, CEP250, CEP295, CEP57L1, CEP72, CERK, CFAP97D1, CHAF1A, CHD9, CHEK2, CHST10, CHST4, CHTOP, CIMIP2A, CKAP2L, CKAP5, CLASP1, CLCA2, CLCN5, CLDN12, CLEC16A, CLEC2D, CLEC5A,
CLPX, CMTR2, CNEP1R1, CNOT2, CNTRL, COA5, COG2, COG8, COIL, CORO2A, CPSF4, CRACD, CREBBP, CREBZF, CRTC3, CRYBG1, CRYZL1, CSK, CSKMT, CTAGE1, CTBP2, CTDSP1, CTU1, CUL1, CXXC5,
CYB5R5, CYP3A5, CYP4F3, CYSLTR1, CYTH4, CYTIP, DACH1, DBF4, DCAF12, DCDC1, DCK, DCLRE1A, DCLRE1C, DCTN5, DDX10, DDX17, DDX39A, DDX42, DDX50, DEAF1, DEF6, DENND10, DENND1A, DENND3, DENND6A,
DEPDC1, DFFB, DGKG, DHODH, DHRS9, DHX15, DHX34, DIAPH3, DIDO1, DIP2A, DIP2B, DISC1, DLGAP3, DMXL1, DNAAF2, DNAJA3, DNAJC14, DNAJC16, DNAJC5, DOCK5, DPF3, DPH7, DRG2, DTD1, DTNBP1,
DTWD1, DTWD2, DUS2, EARS2, ECT2, EEF1AKMT2, EEIG2, EFL1, EFNA3, EFNA5, EGLN1, EHMT1, EHMT2, EIF4A2, EIF4E, ELF2, ELMO1, ELOF1, EMG1, ENC1, ENOX2, EPHA1, EPS15L1, ERBIN, ERC1,
ERG, ESCO1, ETV6, EVI2A, EVI2B, EVI5, EXOC3, EXOC6, F2RL1, F8A2, F8A3, FA2H, FAM13A, FAM168A, FAM193A, FAM217B, FAM53B, FAM78A, FAN1, FANCF, FARS2, FASTKD1, FAXDC2, FBXL5, FBXO11,
FBXO31, FBXO43, FBXW10, FCHSD2, FDXACB1, FEM1C, FHIP2A, FLII, FMNL1, FN3KRP, FNDC3A, FOXN2, FOXN3, FOXP1, FRS3, FRYL, FTO, FYCO1, FZR1, G2E3, GABRE, GALK2, GATA2, GATAD2B, GCNT2,
GDPGP1, GEMIN2, GEMIN4, GEMIN6, GET1, GFI1, GFOD2, GIGYF2, GIMAP6, GIT2, GJA3, GLIS3, GNA12, GNAL, GNAQ, GNB4, GOLGA8M, GOLPH3, GON4L, GPR107, GPR183, GPR63, GPR85, GPSM2, GRAMD1A,
GRAMD4, GRB10, GSE1, GSK3B, GTF2E1, GTF3C3, GTPBP2, GTSE1, GVQW3, H2AX, HAUS3, HCAR1, HEATR3, HECW2, HEMK1, HEMK2, HERPUD1, HHEX, HJURP, HLCS, HMGCR, HNRNPF, HNRNPR, HOXA11, HOXA13,
HOXA5, HOXD13, HRH2, HS6ST1, HSH2D, ICE2, IFT172, IFT38, IGF1R, IGF2BP1, IGF2BP3, IGSF10, IKZF1, IL16, IL17RA, IL18RAP, IL33R, IL6R, INAVA, INCENP, ING5, INKA1, INPP5A, INSR, INTS2,
INTS3, INTS5, INTS9, IPO11, IQCB1, IRF2, IRF2BP2, IRS1, IRX3, ITGA4, ITGA5, ITPK1, ITPKB, IVNS1ABP, JADE2, JAG1, JARID2, JMJD1C, JMJD4, JRK, JRKL, KANK1, KANSL1, KAT14, KAT5,
KAT7, KBTBD11, KBTBD7, KCNH8, KCNIP2, KCNK6, KCNQ5, KCTD18, KDM2B, KDM3B, KDM4C, KDM7A, KIAA0930, KIF11, KIF14, KIF18A, KIF18B, KIF20A, KIF20B, KIF21B, KIF23, KIF27, KIF2A, KIF3B, KLF12,
KLF16, KLHL31, KLHL9, KMT2C, KNOP1, KNSTRN, KPNA2, KPNA3, KRI1, L3MBTL2, LAIR1, LARP1, LARP4B, LCP2, LDAH, LDLRAD4, LECT2, LGALS12, LGALS3, LIG4, LIMA1, LIPT1, LMBR1, LMNB1, LMO2,
LNPEP, LPCAT4, LPO, LRCH1, LRP6, LRRC20, LRRC7, LRRC8C, LRRC8D, LSM12, LTBR, LYRM2, LYST, LZTR1, MAD1L1, MAK16, MAML3, MAN1B1, MAN2A1, MANBAL, MAP3K1, MAP3K4, MAP3K5, MARF1, MARK2,
MARK3, MARS2, MAZ, MBD6, MCAT, MCPH1, MCTS2, MDM2, MDM4, MECP2, MED13L, MED7, MEF2D, METTL15, METTL8, MGA, MIA3, MIDEAS, MIER2, MINAR1, MIS18BP1, MKI67, MKKS, MKS1, MLH3,
MLLT1, MLLT10, MLXIPL, MMAA, MMACHC, MND1, MOB3A, MPPE1, MPRIP, MRPL41, MRPL50, MRPS31, MRTFA, MSL2, MSTO1, MTERF3, MTFR1, MTFR1L, MTFR2, MTHFD1L, MTHFSD, MTIF3, MTM1, MTMR12, MTMR4,
MTPAP, MTRFR, MUS81, MYB, MYC, MYO9A, MYO9B, N4BP2, NAA15, NAA25, NAA40, NAB2, NARS2, NBPF3, NCAPH, NCBP2, NCK2, NCOA4, NCOR1, NCR3LG1, NDC1, NDC80, NECTIN1, NEIL3, NEK1,
NEK6, NEURL2, NEURL4, NEUROG2, NF1, NFE2, NFIA, NFS1, NFYA, NGLY1, NHSL1, NIF3L1, NIPBL, NKAPD1, NLE1, NLRC3, NLRP3, NME6, NOD1, NOG, NOL12, NOL8, NPEPPS, NPR2, NPRL2,
NR1D1, NR2C1, NR2F2, NR3C1, NRDE2, NRF1, NRROS, NSD1, NSD2, NSRP1, NT5C2, NUDCD3, NUDT19, NUDT9, NUMA1, NVL, OCRL, OGT, OR10A3, ORC5, OSBPL7, OSGEPL1, OXSM, OXTR, P2RY2,
P2RY8, PABIR1, PAFAH2, PAK1IP1, PAN3, PARN, PARP2, PATZ1, PAX6, PAXIP1, PBK, PBX2, PCBP1, PCNT, PDE1B, PDE4D, PDE7A, PDIK1L, PDP2, PDS5B, PDXDC1, PDXK, PDZD8, PEX12, PEX13,
PEX14, PEX2, PFAS, PHACTR4, PHF12, PHF20, PHF23, PHF24, PIAS1, PIF1, PIGB, PIGBOS1, PIGM, PIGO, PIK3AP1, PIK3CB, PIK3CG, PIK3R1, PIP4K2A, PIP4K2B, PIP4P1, PIP4P2, PIP5K1C, PKNOX1, PLAAT5,
PLCH1, PLCXD1, PLD6, PLEKHA2, PLEKHG3, PLEKHO1, PLK1, PLPP7, PLXNB1, PMEPA1, PML, PMP22, PMS1, PMS2, POC1A, POGK, POLG2, POLI, POLK, POLM, POLR1A, POLR1B, POLR1E, POLR3B, POLR3H,
PPP1CC, PPP1R1A, PPP1R3B, PPP1R3D, PPP1R9B, PRAM1, PRC1, PRDM10, PRDM12, PRDM13, PRG2, PRIM2, PRKAA1, PRKCSH, PRKD2, PRMT2IP, PRMT6, PROK2, PRORP, PROSER3, PRP4K, PRR3, PRRC1, PRUNE1, PRXL2C,
PSD4, PSRC1, PTEN, PTPN20, PTPN23, PTPN6, PTPN7, PTPRE, PTPRJ, PTRH2, PUM2, PWWP3A, PYGO2, PYROXD1, QTGAL, QTMAN, RAB15, RAB29, RAB3A, RAB3D, RAB40C, RAB7B, RAB8A, RABEP1, RABGGTB,
RAC2, RACGAP1, RAD50, RAD51D, RAD54B, RAD54L2, RALGAPA2, RALGDS, RALGPS2, RANGAP1, RAP1GAP2, RAP2B, RAPGEF1, RAPGEF6, RASA3, RASAL3, RASSF1, RASSF3, RBFOX2, RBM27, RBM39, RBM41, RBM8A, RCC1, RCSD1,
RELL1, REPS1, RERE, RETREG1, RFX7, RFXAP, RGS14, RGS18, RGS22, RHEX, RHOF, RHOG, RHOH, RHOT1, RHOU, RIMBP3, RIN3, RIOK2, RMND1, RNF168, RNF214, RNF216, RNF227, RNF24, RNGTT,
RNMT, RP9, RPGRIP1L, RPP38, RPRD1A, RPS6KA1, RPS6KA2, RPTOR, RPUSD2, RREB1, RRS1, RSAD1, RSPH14, RSRC1, RTKN2, RUMY1, RUMY2, RUMY3, RUMY4, RUNX1, RUNX2, RXRA, SAMSN1, SASH3, SATB1,
SATB2, SAYSD1, SCAMP1, SCAPER, SCFD2, SCLT1, SELPLG, SEMA4C, SEMA4D, SEPSECS, SETD1B, SETD2, SETD4, SETD5, SETDB1, SETX, SF1, SF3B3, SFMBT2, SFPQ, SGMS1, SH2D3C, SH3BP1, SH3PXD2A, SHLD2,
SIAH2, SIGLEC9, SIK2, SIK3, SIPA1L1, SIRPB1, SKA3, SKI, SLC11A2, SLC19A1, SLC20A1, SLC20A2, SLC24A1, SLC25A12, SLC25A19, SLC25A2, SLC25A29, SLC29A2, SLC2A3, SLC30A1, SLC35F6, SLC35G5, SLC39A10, SLC39A3, SLC60A2,
SLC7A1, SLC7A8, SLFN11, SLFN12, SLMAP, SLX4, SLX4IP, SMCHD1, SMG6, SMIM3, SMIM44, SMIM7, SMIM8, SMYD4, SNAP47, SNAPC3, SNRNP35, SNTB1, SNUPN, SNX20, SNX29, SNX9, SOAT2, SON, SOX12,
SOX7, SP100, SP140L, SPATS2, SPOP, SPOPL, SPRY2, SPTBN1, SPTLC2, SRBD1, SRCAP, SRGAP2, SRPK2, SRRD, SRSF1, SRSF3, SRSF6, SRSF8, SSH2, SSTR3, SSU72, ST3GAL1, ST3GAL6, ST8SIA1, ST8SIA4,
STARD5, STAU2, STIL, STK10, STK17B, STK32A, STRADA, STX1B, SUFU, SUV39H1, SYK, SYNGAP1, SYT15B, TADA1, TAF6L, TAGAP, TAMM41, TANGO6, TANK, TAOK1, TARDBP, TARS2, TASOR, TBC1D13, TBC1D14,
TBC1D22A, TBC1D25, TBC1D2B, TBC1D30, TBCEL-TECTA, TBL1XR1, TBL2, TBX15, TCEANC2, TCERG1, TCF7L2, TDP1, TDRD3, TEF, TENT4A, TENT5A, TES, TET1, TFAP4, TFB1M, TGDS, TGIF1, TGM1, TGM4, THADA,
THAP5, THEMIS2, THRA, THUMPD3, TIMM9, TINCR, TLE3, TLK1, TLR3, TLR4, TM2D2, TMC8, TMCC1, TMEM117, TMEM167B, TMEM177, TMEM186, TMEM209, TMEM255B, TNFAIP8, TNFRSF12A, TNFRSF1A, TNFSF10, TNFSF14, TOR4A,
TPX2, TRAIP, TRAK1, TREML2, TRERF1, TRIAP1, TRIB1, TRIB2, TRIM16, TRIM24, TRIM35, TRIM46, TRIM6-TRIM34, TRIM71, TRIM8, TRIO, TRIP12, TRMT10C, TRMT13, TRPM2, TRPM7, TSEN2, TSKU, TSPAN14, TSPAN5,
TSSK4, TTBK2, TTK, TTL, TTLL11, TUBA8, TULP4, TUT4, U2SURP, UBAC2, UBE2R2, UBL4A, UBOX5, UBQLN2, UBXN10, UBXN8, UNC13D, USP20, USP25, USP3, USP32, USP34, USP4, USP42, USP44,
UST, UTP25, UTRN, VAC14, VANGL1, VAV1, VAV2, VEZF1, VLDLR, VMA21, VN1R1, VPS13C, VPS13D, VPS18, VPS26B, VPS26C, VPS4A, VPS54, VSIR, VSTM2L, WAC, WDR7, WDR89, WEE1, WIPF1,
WRN, WT1, XRCC4, YEATS4, YPEL2, ZBTB14, ZBTB24, ZBTB33, ZBTB7B, ZC3H10, ZC3H12B, ZC3H4, ZCCHC7, ZDHHC7, ZEB2, ZFHX3, ZFP1, ZFP30, ZFP36L2, ZFP69B, ZFP92, ZFX, ZFYVE1, ZFYVE9, ZHX2,
ZMIZ1, ZMYM1, ZMYM4, ZNF117, ZNF138, ZNF169, ZNF17, ZNF180, ZNF22, ZNF248, ZNF251, ZNF260, ZNF280B, ZNF286A, ZNF30, ZNF384, ZNF397, ZNF407, ZNF438, ZNF445, ZNF449, ZNF484, ZNF496, ZNF510, ZNF516,
ZNF559, ZNF587, ZNF609, ZNF616, ZNF639, ZNF691, ZNF692, ZNF696, ZNF70, ZNF746, ZNF777, ZNF784, ZNF83, ZNF839, ZNF84, ZNRF1, ZNRF2, ZSCAN23, ZSCAN32, ZSWIM1, ZZZ3
